# LJP005 BT20 3H-mitoxantrone-1.11

Organism: Homo sapiens
Source: Enrichr library LINCS L1000 Chem Pert
Set type: genes differentially expressed after treatment with a drug or compound
Resource: https://clue.io/

Up-regulated or higher (31):
TFF3, ADRB2, RGS2, SERPINA3, LPXN, TSPAN8, APOA2, ADAMTS1, CASP2, MYO1B, PLA2G2A, TUBB2A, AMACR, DES, GLUL, IGFBP2, ATF3, CYP2E1, MAOA, GOLIM4, IGKV1-5, ZIC1, STK38L, RELN, CELF2,
SPINK1, ID2, FHL1, SLN, CD9, CRP

Down-regulated or lower (55):
- GPRC5A (G protein-coupled receptor class C group 5 member A)
- PLAAT3 (phospholipase A and acyltransferase 3)
- EIF5 (eukaryotic translation initiation factor 5)
- TFPI2 (tissue factor pathway inhibitor 2)
- AKR1C3 (aldo-keto reductase family 1 member C3)
- CDCA4 (cell division cycle associated 4)
- TCN1 (transcobalamin 1)
- AMIGO2 (adhesion molecule with Ig like domain 2)
- HMOX1 (heme oxygenase 1)
- MS4A3 (membrane spanning 4-domains A3)
- BAD (BCL2 associated agonist of cell death)
- ELANE (elastase, neutrophil expressed)
- S100P (S100 calcium binding protein P)
- VCAM1 (vascular cell adhesion molecule 1)
- KRT81 (keratin 81)
- HOXB7 (homeobox B7)
- OPTN (optineurin)
- PIK3C2B (phosphatidylinositol-4-phosphate 3-kinase catalytic subunit type 2 beta)
- DSG2 (desmoglein 2)
- TCF7L2 (transcription factor 7 like 2)
- CLC (Charcot-Leyden crystal galectin)
- GATA3 (GATA binding protein 3)
- TRIB3 (tribbles pseudokinase 3)
- DEFA4 (defensin alpha 4)
- TNFAIP2 (TNF alpha induced protein 2)
- SMAD3 (SMAD family member 3)
- S100A12 (S100 calcium binding protein A12)
- ZNF91 (zinc finger protein 91)
- ARID4B (AT-rich interaction domain 4B)
- HOXA10 (homeobox A10)
- JMJD6 (jumonji domain containing 6, arginine demethylase and lysine hydroxylase)
- AKR1C2 (aldo-keto reductase family 1 member C2)
- FTH1 (ferritin heavy chain 1)
- DIO2 (iodothyronine deiodinase 2)
- NRIP1 (nuclear receptor interacting protein 1)
- JADE2 (jade family PHD finger 2)
- INAVA (innate immunity activator)
- TP53BP2 (tumor protein p53 binding protein 2)
- KRT7 (keratin 7)
- ANXA3 (annexin A3)
- CRISP3 (cysteine rich secretory protein 3)
- SLPI (secretory leukocyte peptidase inhibitor)
- NELL2 (neural EGFL like 2)
- RHOF (ras homolog family member F, filopodia associated)
- MMP7 (matrix metallopeptidase 7)
- FHL2 (four and a half LIM domains 2)
- DNAJB1 (DnaJ heat shock protein family (Hsp40) member B1)
- FADS1 (fatty acid desaturase 1)
- CD24 (CD24 molecule)
- LAPTM4B (lysosomal protein transmembrane 4 beta)
- PTGES (prostaglandin E synthase)
- SFN (stratifin)
- CCNF (cyclin F)
- ALOX5 (arachidonate 5-lipoxygenase)
- SLC7A7 (solute carrier family 7 member 7)
